Organism: Homo sapiens
Source: Enrichr library LINCS L1000 Chem Pert
Set type: genes differentially expressed after treatment with a drug or compound
Resource: https://clue.io/

Up-regulated or higher (70):
TAX1BP1, IFT122, CLEC1B, RAD23A, GATA1, DSG2, DNAJC9, KIAA0513, PTMA, CLPX, CLEC2B, NUDT21, KCNH6, PCNA, CA12, PLCE1, CBLL1, NTS, GNB5, CPD, CTSZ, INPP5B, EP400, MPP3, ADCY9,
CFAP45, TJAP1, PRPF40A, CDH6, KCNK5, IPO7, DLGAP1, EFCAB14, KIAA0509, IL16, ATRX, ALDH9A1, ZNF148, STAMBP, ACTL7A, ATF5, JMJD7, CYP2E1, BBS4, CEP76, HADHA, ARHGAP28, CHRDL1, CXCR5, MACO1,
CBFA2T2, ALDOA, LPAR2, DLGAP4, APMAP, ARHGEF12, BATF, HUS1, NOTCH1, PRR14, GFUS, ABL1, GHR, NAXD, RGS9, IMPG1, BNIP3, GALR1, PPBP, TDRD3

Down-regulated or lower (62):
- ABCD1 (ATP binding cassette subfamily D member 1)
- ABCF2 (ATP binding cassette subfamily F member 2)
- ADAM11 (ADAM metallopeptidase domain 11)
- ADAM3A (ADAM metallopeptidase domain 3A (pseudogene))
- AQP1 (aquaporin 1 (Colton blood group))
- ARIH2 (ariadne RBR E3 ubiquitin protein ligase 2)
- ARPP19 (cAMP regulated phosphoprotein 19)
- AURKA (aurora kinase A)
- B3GALT1 (beta-1,3-galactosyltransferase 1)
- BCL7A (BAF chromatin remodeling complex subunit BCL7A)
- BIN1 (bridging integrator 1)
- C6orf62 (chromosome 6 open reading frame 62)
- C9 (complement C9)
- CACNB1 (calcium voltage-gated channel auxiliary subunit beta 1)
- CAPRIN2 (caprin family member 2)
- CEACAM1 (CEA cell adhesion molecule 1)
- CENPM (centromere protein M)
- CEP83 (centrosomal protein 83)
- CIB2 (calcium and integrin binding family member 2)
- CLDN7 (claudin 7)
- CLINT1 (clathrin interactor 1)
- CLSTN1 (calsyntenin 1)
- COL8A1 (collagen type VIII alpha 1 chain)
- CPN2 (carboxypeptidase N subunit 2)
- CPNE6 (copine 6)
- CPS1 (carbamoyl-phosphate synthase 1)
- CSRP1 (cysteine and glycine rich protein 1)
- DDX19A (DEAD-box helicase 19A)
- DHRS2 (dehydrogenase/reductase 2)
- DNAJC2 (DnaJ heat shock protein family (Hsp40) member C2)
- DPM3 (dolichyl-phosphate mannosyltransferase subunit 3, regulatory)
- DYNLL1 (dynein light chain LC8-type 1)
- EIF1AX (eukaryotic translation initiation factor 1A X-linked)
- ETHE1 (ETHE1 persulfide dioxygenase)
- FMO2 (flavin containing dimethylaniline monoxygenase 2)
- FOSL1 (FOS like 1, AP-1 transcription factor subunit)
- FRZB (frizzled related protein)
- GDI2 (GDP dissociation inhibitor 2)
- GHITM (growth hormone inducible transmembrane protein)
- GNPDA1 (glucosamine-6-phosphate deaminase 1)
- GREM2 (gremlin 2, DAN family BMP antagonist)
- GZMA (granzyme A)
- HARS1 (histidyl-tRNA synthetase 1)
- NOP14-AS1 (NOP14 antisense RNA 1)
- NR2C2 (nuclear receptor subfamily 2 group C member 2)
- NUP93 (nucleoporin 93)
- PGM1 (phosphoglucomutase 1)
- PRB1 (proline rich protein BstNI subfamily 1)
- PUM2 (pumilio RNA binding family member 2)
- PVRIG (PVR related immunoglobulin domain containing)
- RAC2 (Rac family small GTPase 2)
- RAI14 (retinoic acid induced 14)
- REX1BD (required for excision 1-B domain containing)
- RRN3 (RNA polymerase I transcription factor RRN3)
- SEC22B (SEC22 homolog B, vesicle trafficking protein)
- SKP1 (S-phase kinase associated protein 1)
- SLC5A6 (solute carrier family 5 member 6)
- UBE3C (ubiquitin protein ligase E3C)
- ZNF821 (zinc finger protein 821)
- ZNF83 (zinc finger protein 83)
- ZNF862 (zinc finger protein 862)
- ZNF91 (zinc finger protein 91)

Gene set: CPC017 A549 24H-lylamine hydrochloride-10.0
